RORC knockdown 96h PC3
Homo sapiens, Enrichr library L1000 Kinase and GPCR Perturbations

Set type: genes differentially expressed after knockdown, knockout, mutation or overexpression of the named gene
Resource: https://clue.io/

Up-regulated or higher (300):
AAMP, ABRAXAS2, ACAN, ACHE, ACTR2, ADAM18, ADAM22, ADAM5, ADRA1A, AKAP10, AKAP6, AMELY, ANGPT4, ANKHD1, ANKMY1, ARAP1, ARVCF, ASB4, ASCC1, ATG12, B3GALT5, B9D1, B9D2, BAIAP2L2, BAZ1B,
BBS9, BCAN, BPY2, BRF1, C5orf15, CADM4, CALCOCO1, CAPN5, CATSPERG, CBLB, CCDC82, CCNK, CCT8L2, CD28, CDADC1, CDON, CFAP43, CFAP68, CHRM5, CHRNA6, CHRNB3, CLK3, CLPX, CMKLR2, CNTNAP3B,
CRB1, CROCCP3, CSNK1A1, CTAGE1, CTAGE11P, CXXC1, CYLC2, CYP2U1, DDIT4, DIAPH2-AS1, DKFZP434C153, DLX4, DNAJC28, DRD2, DSCR4, DUSP21, DUSP4, DUX4L8, ELOA2, ENTPD3, EPB41L5, ESS2, EXTL1, F2RL2, FAM182B,
FBXL6, FBXO24, FBXO4, FBXW10B, FCGR1A, FN3K, GABRD, GABRR1, GCNT4, GHRH, GJA9, GK2, GLRA1, GNRHR, GPR31, GRID2, GTPBP10, H2AC13, H2AC16, H2BC17, H3C12, H4C4, H4C7, HCG4B, HNRNPA2B1,
HOXA7, HOXB9, HSPA1L, HTR7P1, ICOSLG, IFNA1, IFNA5, IFNW1, IL23A, IMMT, INSL6, IQCH, ITIH2, KAZN, KCNA1, KCNH6, KCNJ9, KCNK2, KCNQ2, KDELR1, KIAA0509, KIAA1654, KIF25-AS1, KIF5C, KIR2DS3,
KLF17P1, KLHL9, KRT35, KRT38, KRTAP1-1, KRTAP1-3, KRTAP2-4, KRTAP4-7, LAMB4, LATS1, LCAT, LCOR, LILRA1, LINC00652, LMF2, LOC100093698, LOC100127886, LOC100130354, LOC100287387, LOC100287483, LOC257152, LOC729164, LRP2BP, LUZP1, MAP2K7,
MARCO, MASP1, MC1R, MINDY3, MIP, MLN, MMP26, MUSK, MYCT1, MYL7, MYO3A, MYO7B, NAG18, NDUFAF5, NEU2, NFATC4, NFKB2, NIPA2, NIPAL3, NOCT, NOVA2, NPPB, NPR2, NPVF, NR2E3,
NRAP, NSUN7, NUMA1, NYX, OPCML, OPRD1, OR10H2, OR11A1, OR12D2, OR2W1, OR3A1, OR52A1, OSBPL2, OSBPL7, PABPC1, PAFAH2, PCDH11X, PDE1C, PIN4, PLA2R1, PLAAT2, PLSCR2, PMFBP1, PNPLA4, PPBPP2,
PPY2P, PRKACG, PRLR, PRPS1L1, PSG3, PSORS1C1, PTCD3, PTDSS2, RAB9BP1, RARB, RBM41, RHBDF1, RIC3, RNF17, RNF31, RNF32, RPL24, RPL3, RPL7, RPS20, RSPH6A, SCN8A, SCNN1D, SEC14L3, SEC14L4,
SERGEF, SIAH1, SIGLEC6, SIRT3, SIRT4, SIX3, SLC12A4, SLC15A2, SLC16A8, SLC25A21, SLC25A30, SMAD5-AS1, SNAI1, SNRPB2, SOX30, SP3P, SP4, SPATA31F2P, SPATA6, SPTBN5, SYF2, TAAR3P, TADA3, TAS2R16, TAS2R3,
TBC1D29P, TECTA, TERT, TEX13A, TEX15, TIGD6, TK2, TMEM164, TNFSF11, TNP2, TOMM70, TRADD, TRIM3, TRMT44, TRPC5, TRPM1, TSBP1, TSNAXIP1, TSSC4, TULP2, UBC, UBXN1, USP2, USP27X, VWA7,
WDR45B, WDR5B, WSCD2, WWP2, ZBTB40, ZER1, ZFP2, ZFTRAF1, ZFYVE21, ZKSCAN8, ZNF132, ZNF154, ZNF214, ZNF221, ZNF287, ZNF304, ZNF335, ZNF343, ZNF345, ZNF407, ZNF440, ZNF460, ZNF780B, ZNF81, ZNF839

Down-regulated or lower (300):
ABCA4, ACAP2, ACTG1, ADAM2, ADAMTS8, ADRB3, AHCYL1, AIRIM, AKAP13, AKAP5, ALG13, ALK, ALOX12B, ALPI, AMPD2, ANKRD46, ANKS1B, ANTXR1, AP4S1, APC, AQP2, ARAP2, ARMCX2, ASB9, ASMT,
ATAD5, ATF6, ATP6V0A2, ATXN7, AVEN, BAD, BCL7B, BFSP2, BIRC5, BLVRA, BMP8B, BRCA2, BRD7P3, BTBD7, BTN2A3P, BTRC, C10orf95, CAMKMT, CARMIL1, CARTPT, CASR, CCDC9, CCNB2, CD36, CD58,
CDH20, CDK13, CDK2, CDK4, CDKL5, CENPE, CENPM, CEP295, CHAF1A, CHRNE, CIITA, CLDN6, CNGB3, COG4, CPA2, CPLX2, CRLF3, CRYBB2, CTSL, CYLC1, CYP2A7P1, DAP, DDI2, DDX28, DDX54,
DHODH, DHRS7, DLGAP2, EEF1B2, EEF2KMT, ENOPH1, ENOX2, ENTPD6, EPM2A, EPO, ERCC8, ETFB, EXOC6B, FAM224A, FANCG, FGF22, FGF8, FOXD2, FSTL4, GABRA3, GALR3, GAPDH, GFRA2, GFRA3, GIGYF2,
GINS3, GINS4, GLI1, GNG11, GNL3LP1, GPR135, GRM2, GSTCD, GUCY2F, HAND2, HAUS6, HCFC1, HCRTR1, HLA-DOA, HLA-DRB4, HNRNPUL2, HOXC11, HPN, HTR2C, HUWE1, IBTK, IFNA10, IGHG1, IHH, INSL4,
IQSEC2, JAK3, JPT2, KCNA2, KCNA3, KCNC2, KCNE1, KCNH1, KCNQ3, KIF2C, KIFC3, KRT19P2, KRT36, KRT76, KRT84, L2HGDH, LBX1, LHX5, LIM2, LIMK1, LINC00588, LINS1, LLGL1, LOC100506571, LONRF3,
LPP, LRP8, LRRN2, LSM3, LYZL6, MAPK1IP1L, MAPK4, MAST2, MAU2, MBOAT7, MCM10, MDC1, MEPE, MIEF1, MIER2, MKRN7P, MRTO4, MSH6, MTMR6, MTNR1A, MYO19, NCR1, NECAB2, NECTIN1, NOL6,
NUBPL, NUDT18, NUP54, NUP85, OCM2, OGG1, OPRM1, OR1F1, OR1F2P, OR7C1, OR7C2, P2RX6, P4HTM, PAICS, PBOV1, PBRM1, PCDHA3, PCNX4, PDX1, PGAP6, PHC2, PHKB, PHLPP2, PI4K2A, PIGO,
PIP4K2B, PITX2, PLA2G2E, PLAC4, PMS2P3, POGLUT1, PPFIA2, PPP2R5A, PPP3CA, PPP6R1, PRDM9, PRKG2, PRM1, PRPF31, PSMC1, PSRC1, PTH1R, PYGO1, QPCTL, QTMAN, RAB40AL, RABEPK, RAD51AP1, RAD51D, RAD54L2,
RAE1, RGR, RHO, RIOK2, RIPK2, RNF126P1, RO60, RPL36AL, RPS17, RPS3A, RPS6KA6, RPS7, SCLY, SCRN1, SCTR, SDHB, SGPL1, SH3BP1, SLC13A3, SLC28A2, SLC48A1, SLC5A2, SLC66A1, SLC8A1, SLC9A3,
SNTB2, SNX16, SNX29, SNX29P2, SOX13, ST14, ST8SIA2, ST8SIA3, STRADA, SUZ12, TACR1, TAF1A, TBX10, THAP11, TIMELESS, TIMM22, TIMM9, TMEM109, TMEM184C, TMEM97, TRAF3, TRBC2, TRIO, TRMT1, TRMT61A,
TRPC7, TRPM6, TRPV5, TTTY2, TUBA3C, TUBB1, USH2A, VWA8, WARS2, WDHD1, WDR41, WNT1, WNT6, XPO6, YKT6, YY2, ZFAND5, ZIC4, ZNF142, ZNF235, ZNF318, ZNF324B, ZNF41, ZNF771, ZWINT
